# CPC014 VCAP 24H-BRD-U43867373-10.0

Organism: Homo sapiens
Source: Enrichr library LINCS L1000 Chem Pert
Set type: genes differentially expressed after treatment with a drug or compound
Resource: https://clue.io/

Up-regulated or higher (58):
ASB4, DPF2, CEP68, CYP2R1, ENSA, KHDRBS3, TIMM8A, KLF3-AS1, AKAP6, PRY, ST3GAL6, RNMT, CCDC144A, MVB12B, CACYBP, NPBWR2, APBB2, MAU2, ARL4C, PMP22, CD84, KAT7, CELF2, MAPKBP1, BIN3-IT1,
PGGHG, FUBP1, MACF1, P2RY13, AP3S2, RMC1, LARP1, CIZ1, AKT3, EPS8, CHRDL1, CLCN7, SOS2, NAXD, UGDH, DHX9, ETF1, MOG, GNB5, ATP6V0E1, GMNN, PLS1, ZNF132, DENR, NPRL3,
CDC42EP1, CLCNKB, XBP1, CBFA2T2, MSH6, NOTCH1, ALDH3B1, CDC14A

Down-regulated or lower (17):
ADRB2, ATP5MJ, CASP2, CASP3, CCNC, CNOT4, COL11A2, CRHR2, CTDP1, DPT, EED, GOLGB1, H2AC6, IGFBP2, IKBKB, POU5F1P4, SMC3
